# CPC012 ASC 24H-BRD-K86472598-10.0

Organism: Homo sapiens
Source: Enrichr library LINCS L1000 Chem Pert
Set type: genes differentially expressed after treatment with a drug or compound
Resource: https://clue.io/

Up-regulated or higher (63):
- ACSBG1 (acyl-CoA synthetase bubblegum family member 1)
- ACYP2 (acylphosphatase 2)
- AHNAK (AHNAK nucleoprotein)
- APEH (acylaminoacyl-peptide hydrolase)
- ARHGAP25 (Rho GTPase activating protein 25)
- ARHGEF3 (Rho guanine nucleotide exchange factor 3)
- ARID1A (AT-rich interaction domain 1A)
- ASAP3 (ArfGAP with SH3 domain, ankyrin repeat and PH domain 3)
- ATF1 (activating transcription factor 1)
- ATP6V1E1 (ATPase H+ transporting V1 subunit E1)
- AURKA (aurora kinase A)
- BSPRY (B-box and SPRY domain containing)
- C6orf62 (chromosome 6 open reading frame 62)
- CCDC25 (coiled-coil domain containing 25)
- CCND1 (cyclin D1)
- CD44 (CD44 molecule (IN blood group))
- CDC45 (cell division cycle 45)
- CDK10 (cyclin dependent kinase 10)
- CHMP6 (charged multivesicular body protein 6)
- CYP3A43 (cytochrome P450 family 3 subfamily A member 43)
- DHRS2 (dehydrogenase/reductase 2)
- DICER1 (dicer 1, ribonuclease III)
- DNAH17 (dynein axonemal heavy chain 17)
- DNAJC4 (DnaJ heat shock protein family (Hsp40) member C4)
- DPM2 (dolichyl-phosphate mannosyltransferase subunit 2, regulatory)
- DYNC1LI1 (dynein cytoplasmic 1 light intermediate chain 1)
- E2F2 (E2F transcription factor 2)
- ECEL1 (endothelin converting enzyme like 1)
- EHD1 (EH domain containing 1)
- FAM149B1 (family with sequence similarity 149 member B1)
- FAM153A (family with sequence similarity 153 member A)
- GAPDH (glyceraldehyde-3-phosphate dehydrogenase)
- HLF (HLF transcription factor, PAR bZIP family member)
- HSP90B1 (heat shock protein 90 beta family member 1)
- HSPH1 (heat shock protein family H (Hsp110) member 1)
- IGHM (immunoglobulin heavy constant mu)
- INVS (inversin)
- KCNAB1 (potassium voltage-gated channel subfamily A regulatory beta subunit 1)
- LAMB4 (laminin subunit beta 4)
- MAP1A (microtubule associated protein 1A)
- MAP2K2 (mitogen-activated protein kinase kinase 2)
- MELK (maternal embryonic leucine zipper kinase)
- MTMR7 (myotubularin related protein 7)
- NCR3 (natural cytotoxicity triggering receptor 3)
- NFE2L2 (NFE2 like bZIP transcription factor 2)
- NRL (neural retina leucine zipper)
- POLR1HASP (POLR1H antisense, pseudogene)
- PPWD1 (peptidylprolyl isomerase domain and WD repeat containing 1)
- PRB1 (proline rich protein BstNI subfamily 1)
- PTK2B (protein tyrosine kinase 2 beta)
- PTPN6 (protein tyrosine phosphatase non-receptor type 6)
- PTPRJ (protein tyrosine phosphatase receptor type J)
- RNF34 (ring finger protein 34)
- SMC1A (structural maintenance of chromosomes 1A)
- SSBP2 (single stranded DNA binding protein 2)
- TAF1A (TATA-box binding protein associated factor, RNA polymerase I subunit A)
- TIMP2 (TIMP metallopeptidase inhibitor 2)
- TSPAN3 (tetraspanin 3)
- UTP14A (UTP14A small subunit processome component)
- VPS26C (VPS26 endosomal protein sorting factor C)
- ZNF586 (zinc finger protein 586)
- ZNF839 (zinc finger protein 839)
- ZP2 (zona pellucida glycoprotein 2)

Down-regulated or lower (65):
ALDH3B1, ALDH6A1, APOOL, ARB2A, ARHGDIB, ATP5MJ, ATP6V0C, ATP8A1, BAZ2A, C2CD2, CAP2, CARD8, CCDC91, CCL22, CD164, CD24, CD55, CD8B, CENPS, COPZ1, CRYGB, CTSL, CYP2D6, DAPK1, DHRS7,
DTX2, EYA2, GAD2, GATA1, GRID2, GRIN1, HBS1L, HNRNPL, HTR3A, IFNA2, IFNW1, IL1R1, KAZN, L1CAM, LAMB4, MALT1, MAPK9, MAPKBP1, MOG, MVB12B, NOP14-AS1, NPAS1, NPR1, NR2F6, NR4A3,
NRCAM, OPRM1, PCLAF, PLEKHH3, PMPCA, POLR2K, PPP1R13B, PSMG1, RADX, RARB, ST3GAL6, TGM2, TMT1A, TOX4, WIPI1
